Organism: Mus musculus (genes given as human orthologs)
Source: ChEA3 benchmark signatures
Content: genes that go up after a single transcription factor is knocked out, knocked down or overexpressed (GEO study)

Genes (263):
CYRIA, TMEM71, SQOR, IL2, FOXP3, EEIG1, ITM2B, PHACTR2, GBA1, ACVR2A, KRTAP21-1, DUSP10, RGS16, TNFSF8, C12orf57, GPR34, EPHX1, PSAP, IRGM, ITGAE, RASA3, TNFSF4, EGR2, YPEL3, SSH2,
PDGFB, LDLRAD4, SCN1B, ADGRG1, RELB, ANXA3, GPR183, ARHGAP4, PDLIM5, CYTH4, GBP5, TMEM50B, DUSP6, PRKCH, IFIT1, PLEKHG2, CD70, RUNX1, CSRP1, S100A4, RNF149, IZUMO1R, SLAMF7, SMYD3, KLF3,
ASAP1, ANGPTL2, ZDHHC15, SP100, FGF2, BLOC1S1, NMB, IGFLR1, CPEB4, GNA12, STAT1, NRN1, TNIP1, PMEPA1, CD82, CCL20, CD96, ID2, ECM1, CCR7, CREBRF, CD3G, PDK2, UTRN, RASGRP1,
BTG1, CD86, RORC, CCR8, PACSIN1, ARHGEF3, SAMD9L, PRKCA, SLC25A24, VWA5A, IL6ST, NRP1, LXN, MIR103A2, SPIB, IL13, CHST15, ESR1, ST3GAL1, SLC4A11, IFI27, DGKA, ARHGAP31, FCRL1, ADAMTS6,
CTSW, KIT, IL10RA, IL1R2, LAX1, UBE2H, YPEL2, IL21R, MIR24-1, INPP5K, TRIM16, PLD3, ZYX, CD74, MGAT5, SESN3, PLEKHO1, CD55, CD79B, FAS, RSU1, HSD11B1, ACP3, PENK, COTL1,
CD200, GRAP2, MAGED2, S100A1, CCL1, TAFA3, TXNIP, JAK2, NEDD9, RIPOR2, GDI1, CPD, S100A13, XAF1, YPEL5, INSL6, ZBP1, NLRC3, CD226, KIF3B, PLCB2, OPTN, MIR29C, LONP2, ARHGAP45,
H2AZ2, ACP5, TMC8, IL3, ITGB2, DENND1C, PYHIN1, BACH2, LSP1, SLC2A6, PARP8, PIAS3, BCL3, CCL5, TAPBP, SCML4, MYH9, LRIG1, MXD4, TIMP2, GZMA, RORA, GPR83, PTGER4, CXCR6,
CCR6, LAD1, PTMS, S1PR1, TGFBR2, CD69, MTMR3, ST8SIA1, AHR, SYMPK, FLNA, ABCA7, LAG3, ENG, NFKBIA, S100A6, BCL6, CD68, SUOX, GATA3, HSD17B11, ORAI1, CD274, RNF19A, LFNG,
CSF2, IZUMO4, AXL, ASB2, IFIT3, IPCEF1, DENND5A, EMP1, ATP2B4, ADGRE5, SCIN, MTMR9, PLA2G4F, SSH1, ANXA2, SERPINI1, TNFSF11, HERC6, CAPG, NR1I4, TAX1BP3, IL9, ZBTB18, GTPBP2, NFKBIZ,
NIBAN1, GABARAP, ERRFI1, ADGRG5, IKBKE, HECTD2, ORM2, CLCF1, CKB, RGS10, MIR155, TGFBR1, CAST, RGS1, ATP6V0A1, PLGRKT, HID1, PADI2, IL1A, RIGI, NPAS4, TLR1, DGKZ, GPR68, NOD1,
IKZF4, NLRC5, PAPSS2, CCL22, POU2F2, SYP, TAGAP, WLS, SLC9A9, DAPL1, AKAP13, LY6G5B, KYNU

Experiment: MYC KO MOUSE GSE58079 CREEDSID GENE 2553 UP
